# TNFAIP6

Organism: Homo sapiens
Source: Harmonizome dataset LINCS L1000 CMAP CRISPR Knockout Consensus Signatures
Set type: gene perturbation
Association: gene-gene associations by differential expression of gene A following perturbation of gene B
Measurement: gene expression by L1000 assay

tumor necrosis factor, alpha-induced protein 6. The protein encoded by this gene is a secretory protein that contains a hyaluronan-binding domain, and thus is a member of the hyaluronan-binding protein family. The hyaluronan-binding domain is known to be involved in extracellular matrix stability and cell migration. This protein has been shown to form a stable complex with inter-alpha-inhibitor (I alpha I), and thus enhance the serine protease inhibitory activity of I alpha I, which is important in the protease network associated with inflammation. This gene can be induced by proinflammatory cytokines such as tumor necrosis factor alpha and interleukin-1. Enhanced levels of this protein are found in the synovial fluid of patients with osteoarthritis and rheumatoid arthritis.[provided by RefSeq, Dec 2010] (NCBI Entrez Gene Database, 7130)

Increased expression (250):
WT1 PRKCA C7 HBB RNF144A ARID4A NELL2 PLAT BCHE AKR7A2 PBX1 DPYD SELL GREB1 LGALS13 TFF1 RNASE6 DES CCR2 SRPX ITK PLN ACP3 AGR2 CXCL12
GPR65 SVIL CPVL NR2F1 CD36 S100A12 CADPS2 COL4A5 CCL5 DLK1 NKG7 NIBAN1 CNN1 SFRP1 SLC5A6 MNDA ALDH1A2 MLPH TMEM158 ITM2A MEIS2 PDGFC PRF1 LCP1 PIP4K2B
TRIB2 CST7 IMPDH2 SAMHD1 TCN1 CD2 RRM2 NTS BIRC5 TIMM9 RPS5 AKT3 SNCA SLC4A1 LSM5 RNASE2 PHB2 BST2 S100A7 DCXR TYRP1 ENO2 GZMK PCGF2 STUB1
KAT2B POLG2 IL2RB PIP4K2A IKZF1 ELOVL6 CCNA2 MEIS1 SORL1 VCAN PDZK1IP1 MTMR11 ATXN1 STON1 AKR7A3 TMX4 TRMT5 HERC5 PSIP1 CD96 SPARC HBD NELL1 RPL36 CHN2
SUCLG2 BMI1 ITGA4 NUSAP1 MS4A3 CLGN SAMSN1 KIF4A PTGER3 CCT4 BTN3A2 GPRASP1 FCN1 PITPNC1 GIMAP6 PCYOX1L SET ZNF274 PTTG1 CX3CR1 LY86 SLC25A37 ANXA6 NCAPD3 ARHGAP6
CDC20 NQO2 TCEAL2 RHOBTB1 MAPKAPK3 CETN2 CCNG1 LMOD1 CD48 DCTD CCNB1 AHSP PPP3CB GZMA KCNN2 FYB1 GZMB ALOX5AP ATRAID NIPSNAP1 GYPC TARP SERBP1 RGS1 DEK
ALAS2 PDZRN3 ANP32E CDC42EP3 SF3B3 EIF4B DPYSL3 KIF20A CD3D AKR1B1 TMEM38B UBE2C RALB LYZ TMEM255A CD247 ASF1B PEG3 GINS1 ITGAM FLNA SLC2A4RG HACD1 ATP8A1 RNASEH2A
PAK1 PRDX2 IARS2 AARS1 SLC37A4 AGTR1 KLRB1 DLGAP5 MSRB2 CD8A AURKB PLGRKT TCF21 KLRK1 GPR18 IL18RAP ABHD10 GYG1 MAL BANK1 LGALS1 GPD1L P2RY13 LMNB2 GIMAP4
BRCA1 ALDOC NME4 GZMH FOXM1 CLEC7A PRKCQ EXTL2 TPX2 SHMT2 TM7SF2 BCL11B TLR4 PCP4 DHTKD1 HMGN4 APOBEC3B HOXB6 PRC1 CAD KRT1 XPO7 LGALS3BP PMEL AGPAT1
RHOT1 NEK2 CALML5 PUM2 CASC3 KANK2 PRKD1 TBC1D4 LDB3 FBXO5 NID1 CTSW UBE2E3 LRIG1 TMEM14B TRIM14 GAS1 IKBKE VLDLR CD3E GCH1 P4HB TESC ZFPM2 PRIM1

Decreased expression (249):
AKR1C2, SLC38A1, AKR1C1, AKR1C3, ADIRF, CD9, HSPA1A, SPINK1, ACKR3, CRYAB, FN1, KRT14, SLC26A2, GPRC5A, EMP1, H1-2, MAP7, PLA2G2A, KLF6, HMGCS2, HMOX1, RRAGC, PERP, CA12, CCN2,
SLPI, EZR, CLEC3B, MT1E, POLR2D, PELI1, KRT17, KRAS, TIMP3, HTRA1, CP, IL1R1, STC2, CRK, SWAP70, GPNMB, KLF9, FNDC3B, RGCC, BMP2, ID3, KLF5, IFI27, SCRG1, MIR22HG,
CNOT4, ATF3, PPP2R5E, IGF1R, CSRP2, CPM, TMEM176B, FTH1, COMP, SELENOP, FADS3, CHI3L1, NNMT, MGLL, EFNA1, BRD4, CXCL14, SOWAHC, CDKN1A, KRT23, MET, BLNK, RND3, CA2, LEPROT,
WSB1, WASL, ASS1, GAREM1, GOLIM4, EIF5B, SOX4, BIK, BRD2, F2RL1, SERPINB5, ELN, TSC22D2, PLEKHM1, FGFR3, H2BC5, MID1, BTG1, TPD52, PFKFB3, MYO1B, SIK1, RYBP, IPO13, SDC2,
SAT1, FOXD1, EIF6, CEACAM6, SCGB2A1, KHDRBS3, HSPA2, LGALS4, MYO6, SLC35D1, LITAF, NEAT1, ZNF423, RAB9A, SGK1, MT1X, FOXC1, DNAJB2, SCGB2A2, CLCA4, PXDC1, PHACTR2, KIF5B, DYNC1LI2, PRSS23,
BCL3, FBXO2, RTN4, LPAR1, EIF5A, SERPING1, LIMS1, KLF7, MYC, CTSZ, DDX21, RAB11FIP1, ANKRD12, ARMCX3, ADM, MPC2, RETREG1, TPD52L1, NFKBIA, H2BC12, SIRT3, TMBIM1, ITGBL1, H2AC6, TGFBI,
NOTCH1, AOC1, BCAS1, AKIRIN1, TCF4, TRIM29, ATP6V1C1, NDRG1, SDC4, INSR, KLHL24, CPT1A, TUBA4A, EHHADH, THBS4, SPATA20, ANO10, SPAG9, MBD2, RIDA, ABHD3, SLC26A3, G0S2, MMP10, SQSTM1,
PLPP3, SENP6, CEACAM7, AGAP1, ZBTB35, MCM2, SEC62, KRT5, DAPK1, ATP1B3, CHP1, FBXW7, PTK2B, IGF2R, ALAS1, EFHD1, HSPB8, VAMP8, CCNG2, DNAJC2, SLC2A6, ANKRD11, SLC2A10, AREG, OLFML2A,
MT1M, ANGPTL4, MYO1E, IER5, CASP2, KLF13, EDN1, ECM1, RELB, OLFML2B, SLC1A3, COQ10B, CUX1, PCDH9, CLU, DYNLL1, ETNPPL, SERPINE1, USP47, PIGR, LRRFIP1, HK2, MED13, PRRG1, ISG20,
TPSAB1, MSX1, PROM1, FBLN2, DUSP5, ANGPT1, FAM107A, SPP1, NRCAM, AUTS2, FHL2, MAFG, SLC12A2, CDO1, PMAIP1, GADD45A, EPS8L2, ZG16, HOXC10, ZNF91, PPFIA1, RRBP1, SASH1, RHOB

Link: https://ncbi.nlm.nih.gov/gene/7130
